Set: CD83
Species: Homo sapiens
Database: Harmonizome dataset CM4AI KOLF21J CRISPRi Gene Perturbation Atlas
Description: CD83 molecule. The protein encoded by this gene is a single-pass type I membrane protein and member of the immunoglobulin superfamily of receptors. The encoded protein may be involved in the regulation of antigen presentation. A soluble form of this protein can bind to dendritic cells and inhibit their maturation. Three transcript variants encoding different isoforms have been found for this gene. [provided by RefSeq, Oct 2011] (NCBI Entrez Gene Database, 9308)
Set type: gene perturbation
Association: gene-gene perturbation associations by differential expression of gene A following perturbation of gene B
Measurement: gene expression by RNA-seq

Increased expression (203):
C1orf87, REN, HTR1B, XCR1, DOK2, UCP3, CCDC27, GPR151, FAM131C, DDTL, AMIGO1, FGF17, MIP, IDO2, MEOX1, NUTM2A, GPR68, AIPL1, OR52N4, CD300LF, DDC, APOF, KCNK9, COBLL1, OXT,
XAF1, CD163, MPP4, FBXL8, VWA5B2, GAD2, SLC5A1, RASSF6, CCDC116, SLC22A16, SCARA5, ZNF98, TPSD1, ZNF662, C11orf87, BSX, RLN3, OCSTAMP, GPR22, GABRA6, HSD3B2, PCP4L1, DDN, HYAL4, MISP,
MUC22, SPDYE4, NDST4, PLEKHG7, PRB1, NDP, ABCA9, TRIM31, SRGN, SPATA31C2, HTRA4, AANAT, GPX5, AVPR1A, HAO2, SQOR, SMIM33, TAFA3, STPG3, EZHIP, CIMIP4, LRRN4CL, SOAT2, PRG3, IZUMO4,
MTNR1B, MAGEB3, IRF5, WNT11, C9, MAG, LIX1, SCRT2, MYH13, TCF23, GTSF1, PTCHD3, GDF9, WNT9B, ASIC3, CIMIP2B, DRC7, KCNS2, EBLN1, NXNL1, OR4D2, OR56A1, PSD, LRRC46, SCGB1A1,
IL12B, TOPAZ1, TBC1D28, PRAM1, C18orf63, PRR15L, USP17L2, SPANXC, CXCR6, CYSLTR1, ADAM18, LAMB4, CPN2, SLC25A31, RBBP8NL, NT5C1B, GSTA1, ITGB7, CHIT1, EGR2, ANKS4B, VWA3B, WNT7A, TAF7L, DGCR2,
KRTAP10-4, NRGN, WARS2, IFNE, ADRA1B, BPIFC, HEPN1, CCDC83, ANGPTL7, NLRP11, CHRDL2, CACNG3, WFDC11, MRGPRX3, FGF6, LYZL1, CIB3, GAD1, OR56B1, MLC1, PTCRA, PSMA8, LRRC49, TSNARE1, WBP2NL,
MTMR8, ERGIC2, GSN, CTSZ, MCM6, AMT, C8orf88, DIS3L, RAD51AP2, INHBE, MSC, NIF3L1, UNC50, SMOC1, VCX, MIA, ELOVL6, WAPL, RBP5, IGBP1, IFIT3, ANKRD40, USP37, DPH7, GRAMD1C,
CCDC184, MRS2, EEA1, CAMTA1, OSBP, RUBCNL, SGPP1, ZNF341, LARP6, TAF8, SLC1A6, MXI1, HEYL, SGMS1, BEST1, CA5B, UNC5C, GNRHR, SCAF1, LRRC3, MLLT10, PP2D1, EEF2KMT, TGFBR3, USF1,
CFD, PTDSS1, GCC2

Decreased expression (115):
- POLR2J2 (RNA polymerase II subunit J2)
- TRIM3 (tripartite motif containing 3)
- NUP210L (nucleoporin 210 like)
- EPHX4 (epoxide hydrolase 4)
- ARSI (arylsulfatase family member I)
- AGBL1 (AGBL carboxypeptidase 1)
- TARS1 (threonyl-tRNA synthetase 1)
- FKBP8 (FKBP prolyl isomerase 8)
- SOAT1 (sterol O-acyltransferase 1)
- WAS (WASP actin nucleation promoting factor)
- DDAH2 (DDAH family member 2, ADMA-independent)
- AADACL3 (arylacetamide deacetylase like 3)
- IGSF5 (immunoglobulin superfamily member 5)
- CTSO (cathepsin O)
- MAPK7 (mitogen-activated protein kinase 7)
- SRSF2 (serine and arginine rich splicing factor 2)
- CFAP70 (cilia and flagella associated protein 70)
- RBM17 (RNA binding motif protein 17)
- BCL2 (BCL2 apoptosis regulator)
- OPLAH (5-oxoprolinase, ATP-hydrolysing)
- GMNC (geminin coiled-coil domain containing)
- ACSL5 (acyl-CoA synthetase long chain family member 5)
- TMEM100 (transmembrane protein 100)
- IFITM10 (interferon induced transmembrane protein 10)
- TAS2R5 (taste 2 receptor member 5)
- C8orf48 (chromosome 8 open reading frame 48)
- SDR16C5 (short chain dehydrogenase/reductase family 16C member 5)
- NRSN1 (neurensin 1)
- ACTR3C (actin related protein 3C)
- EPHB3 (EPH receptor B3)
- SLC23A3 (solute carrier family 23 member 3)
- IL18R1 (interleukin 18 receptor 1)
- TMEM235 (transmembrane protein 235)
- OR2A25 (olfactory receptor family 2 subfamily A member 25)
- LYST (lysosomal trafficking regulator)
- PRR18 (proline rich 18)
- C1QTNF1 (C1q and TNF related 1)
- LCN15 (lipocalin 15)
- LMNTD1 (lamin tail domain containing 1)
- SLC2A7 (solute carrier family 2 member 7)
- ZNF703 (zinc finger protein 703)
- PAG1 (phosphoprotein membrane anchor with glycosphingolipid microdomains 1)
- RASSF3 (Ras association domain family member 3)
- CD177 (CD177 molecule)
- SDCCAG8 (SHH signaling and ciliogenesis regulator SDCCAG8)
- ISL1 (ISL LIM homeobox 1)
- CARNS1 (carnosine synthase 1)
- WFDC8 (WAP four-disulfide core domain 8)
- WFDC10A (WAP four-disulfide core domain 10A)
- CITED1 (Cbp/p300 interacting transactivator with ED-rich tail 1)
- CCDC78 (coiled-coil domain containing 78)
- BHLHA15 (basic helix-loop-helix family member a15)
- LRTM3 (leucine rich repeat transmembrane protein 3)
- PNLIPRP2 (pancreatic lipase related protein 2 (gene/pseudogene))
- TMEM219 (transmembrane protein 219)
- ATOX1 (antioxidant 1 copper chaperone)
- ELOVL4 (ELOVL fatty acid elongase 4)
- CDKL1 (cyclin dependent kinase like 1)
- PADI2 (peptidyl arginine deiminase 2)
- SEC24C (SEC24 homolog C, COPII component)
- CDH12 (cadherin 12)
- LYNX1 (Ly6/neurotoxin 1)
- ACACB (acetyl-CoA carboxylase beta)
- ART3 (ADP-ribosyltransferase 3 (inactive))
- H2BC26 (H2B clustered histone 26)
- GABRG3 (gamma-aminobutyric acid type A receptor subunit gamma3)
- BRD3OS (BRD3 opposite strand)
- UBOX5 (U-box domain containing 5)
- TBX6 (T-box transcription factor 6)
- RTL9 (retrotransposon Gag like 9)
- AUP1 (AUP1 lipid droplet regulating VLDL assembly factor)
- GALNT13 (polypeptide N-acetylgalactosaminyltransferase 13)
- CSRP1 (cysteine and glycine rich protein 1)
- POFUT1 (protein O-fucosyltransferase 1)
- PPP4R2 (protein phosphatase 4 regulatory subunit 2)
- MED23 (mediator complex subunit 23)
- NOTCH4 (notch receptor 4)
- PCYOX1L (prenylcysteine oxidase 1 like)
- PRKDC (protein kinase, DNA-activated, catalytic subunit)
- PIAS4 (protein inhibitor of activated STAT 4)
- SHISA4 (shisa family member 4)
- MYL6 (myosin light chain 6)
- CBFB (core-binding factor subunit beta)
- VARS1 (valyl-tRNA synthetase 1)
- CCDC60 (coiled-coil domain containing 60)
- INSR (insulin receptor)
- CIB2 (calcium and integrin binding family member 2)
- TVP23A (trans-golgi network vesicle protein 23 homolog A)
- PLA2G3 (phospholipase A2 group III)
- GLI2 (GLI family zinc finger 2)
- ASPHD1 (aspartate beta-hydroxylase domain containing 1)
- NAA38 (N-alpha-acetyltransferase 38, NatC auxiliary subunit)
- SLC71A1 (solute carrier family 71 member 1)
- ZNF841 (zinc finger protein 841)
- ERBB3 (erb-b2 receptor tyrosine kinase 3)
- RBP7 (retinol binding protein 7)
- PPP1R2 (protein phosphatase 1 regulatory inhibitor subunit 2)
- AP3S2 (adaptor related protein complex 3 subunit sigma 2)
- STEAP2 (STEAP2 metalloreductase)
- ACTR3B (actin related protein 3B)
- UBE3A (ubiquitin protein ligase E3A)
- LRRC40 (leucine rich repeat containing 40)
- CDK17 (cyclin dependent kinase 17)
- MRPL54 (mitochondrial ribosomal protein L54)
- DUSP5 (dual specificity phosphatase 5)
- GRIK2 (glutamate ionotropic receptor kainate type subunit 2)
- LYAR (Ly1 antibody reactive)
- ABCC2 (ATP binding cassette subfamily C member 2)
- SYNE4 (spectrin repeat containing nuclear envelope family member 4)
- NOS3 (nitric oxide synthase 3)
- ASMT (acetylserotonin O-methyltransferase)
- HEG1 (heart development protein with EGF like domains 1)
- ARFGAP1 (ARF GTPase activating protein 1)
- RTN4IP1 (reticulon 4 interacting protein 1)
- POLR3B (RNA polymerase III subunit B)
